Organism: Homo sapiens
Source: Enrichr library LINCS L1000 Chem Pert Consensus Sigs
Set type: genes differentially expressed after treatment with a drug or compound
Resource: https://maayanlab.cloud/sigcom-lincs/#/Download

Up-regulated or higher (250):
DDIT4, CP, AKR1C3, GLUL, CADM1, FSTL3, NFKBIA, PALLD, HMGN3, CLU, NEDD9, FOLR1, CSTA, LY6D, KRT15, MYLK, BDH2, SERPINB9, ACTG2, NMRK1, SLC44A4, UCP2, FGFR3, TAGLN2, SYNE2,
IKBKE, WBP1L, CRIP1, IDH2, PSMB8, KRT19, TMT1A, DEPP1, HMOX1, IFIT3, MX1, FILIP1L, GSTA1, CFB, ATP2B4, CCN3, HOXC6, BLVRB, IFI27, PIK3IP1, PDLIM1, ARPC5, OPTN, MBNL2, KRT17,
TRIM22, MFAP5, PDZK1IP1, CELF2, VAMP8, ACKR3, LMCD1, CDKN1C, ADCY9, SELENBP1, SCGB2A1, PLAAT4, TP53I3, MMP7, ID2, TPM1, RFX5, IFI35, RARRES2, HCFC1R1, ABHD4, IL32, ISG15, C1R, NUPR1,
CSRP2, TSC22D3, DNAJB2, CNN1, ST6GALNAC2, KRT6B, RAB29, OSR2, IFIT1, DMD, MID1, VTCN1, DEPTOR, SCD, AK1, DES, NXN, MSLN, GADD45B, NAT1, CRABP2, TAP1, AOPEP, SPON2, KRT16,
IGFBP3, MVP, ARID5B, CRYAB, RBP1, ATF3, GJA1, TOX, KRT5, QPRT, PHYH, PPIC, STK26, LOX, MATN2, IRF7, TPGS2, PLN, MMP10, ASS1, MAF, FOSL2, C1RL, KRT14, RAB9A,
TRIM16, SLC15A2, S100A10, FADS3, CAT, TRIM29, PSG5, SULT1A1, AHNAK, MMP11, CDKN1B, VAV3, IRF9, PDCD4, NREP, TUBA1A, TTC39A, BAMBI, DAAM1, NHERF1, ABLIM1, MAFB, ID3, PSMB9, WFDC2,
HLA-F, HSPB1, RBM34, TMEM14A, PON2, PKIG, RETREG1, LIMS1, ARHGEF3, GBP1, RHOB, LGR5, PRDX2, HERC6, ENAH, WASHC3, PDZK1, ZHX2, TPM2, SLPI, LSS, IFI6, KRT6A, GSTK1, NDRG2,
BST2, TPD52L1, C3, PGGHG, HSPA2, VLDLR, ACTA2, VPS13C, INSIG1, KRT13, YPEL5, GAS1, REEP1, HILPDA, EFEMP1, MRPL49, PIK3C2B, SYBU, AHNAK2, S100A8, NDRG1, DSTN, ARMCX3, EFNA1, TAX1BP3,
TLE1, HMGCS1, CYP4B1, COMMD8, MSRB2, PIR, SPP1, DCAF6, COL5A1, MGST3, VAT1, SYNC, SPRR1B, CAPN1, TAGLN, C1S, CFLAR, GSTA4, SERPINF1, GATM, HSPB8, MUC1, GPC1, CASP7, FEZ1,
ROGDI, TNNC1, SH3BGRL, CLIC3, MYL9, ATP1B1, ALDH1A1, GTPBP8, LMOD1, ALDH2, FXYD3, TMOD1, SOD2, SLC1A1, BIRC3, DSG3, CYP1A1, IFI30, SOX4, ZMIZ1, AGT, TNFSF10, ABAT, LCN2, ERBB2

Down-regulated or lower (248):
A2M, ABCC3, ACOT7, ACOX2, ADO, ADORA2B, AGR2, ALDH1A3, ANO1, ANXA10, APLP2, AREG, ARHGAP29, ASPH, AZGP1, B4GALT6, BCAR3, BDNF, BIRC5, BOP1, CAMK2N1, CCDC68, CCND1, CD320, CD44,
CDCP1, CEACAM1, CEP170, CHEK2, CHI3L1, CHN2, CHST2, CIT, CNIH3, COL6A3, CPVL, CSNK1E, CXCL1, CXCL9, DCBLD2, DDAH1, DDX10, DKK1, DNMBP, DPYD, DTL, DUSP2, DUSP4, DUSP5, DUSP6,
ECT2, EFHD2, EGR1, EGR2, EGR3, EGR4, EIF4EBP1, EIF5A, ELK3, EMP1, ENG, ENPP1, EPHA2, EREG, ETV1, ETV4, ETV5, EXOSC5, F2RL1, F5, FAM3C, FGFR1, FJX1, FOSL1, FPR3,
G0S2, GAL, GALNT6, GALNT7, GASK1B, GDF15, GEM, GLRX, GNG11, GOLM1, GSAP, HAL, HBEGF, HHEX, HJURP, HMGA1, HMGA2, HOMER1, HPCAL1, HSD11B1, HSD17B2, HSPA6, HSPD1, HSPH1, IER2,
IER3, IFNGR2, IFRD2, IGF2BP3, IL13RA2, INPP1, INTS6, IRS2, ITGA3, ITGA6, ITGB5, JADE2, KCNJ2, KCNN4, KIF15, KRT18, LDB2, LIF, LPAR1, LPAR6, LRPPRC, MAFF, MBP, MCM3, MCM7,
MGLL, MLPH, MMP1, MMP9, MTHFD2, MUC5B, MYBL1, MYC, MYO10, NAV3, NELL2, NET1, NETO2, NFE2L3, NOLC1, NOP16, NPAS2, NPTX2, NR4A1, NR4A2, NRGN, NRP1, NT5E, ODC1, PCSK1,
PDE3B, PDE4D, PHC2, PHGDH, PHLDA1, PHLDA2, PLA2G7, PLAT, PLAU, PLAUR, PLCXD1, PLEK2, PMAIP1, PNP, PPARG, PRNP, PRSS3, PTPN12, PTPRE, PTX3, PYGB, QPCT, RAC2, RERE, RGS17,
RGS2, RGS4, RPIA, RPS4Y1, RRM2, RRS1, RTN1, SEH1L, SEMA3A, SERPIND1, SERPINE2, SFRP1, SFTPA2, SH2B3, SHMT2, SLC14A1, SLC16A6, SLC1A5, SLC20A1, SLC35F2, SLC35G2, SLC43A3, SLCO4A1, SMAGP, SMCHD1,
SMOX, SMURF2, SOWAHC, SOX9, SPRED2, SPRY1, SPRY2, SPRY4, SRGN, SRM, SRPX, ST3GAL5, STC1, STEAP1, STK39, STX1A, SYNJ2, TBC1D8, TESC, TFF1, TFPI2, TGFA, TGFB1, TGFBR2, TIAM1,
TLR4, TM4SF1, TMEM158, TOP1, TOP2A, TPBG, TRIB1, TRIB2, TRIB3, TSC22D1, TSPAN4, TSPAN5, TSPAN8, UAP1, UBE2C, UBE2S, UPP1, WDR3, WWTR1, YKT6, YRDC, ZNF217, ZNF91

Set: AZD-8330
